NGLY1
Homo sapiens, CM4AI KOLF21J CRISPRi Gene Perturbation Atlas, Harmonizome

Up-regulated genes (265):
ADAMTS17, ADAMTSL2, ADGRD1, ADIRF, AHNAK2, AKR1C2, ANKS1B, AP1AR, ARPC5L, ATP1B2, ATXN7L2, AURKC, AVP, BAG4, BEND5, BTK, BTN3A2, C1QTNF1, C2orf72, C7, CA4, CALHM5, CASS4, CATIP, CBLIF,
CCDC13, CCDC194, CCDC62, CCDC92, CCDC9B, CD160, CD99L2, CDH1, CEACAM8, CEP104, CFAP119, CFHR3, CHRM4, CHRNB2, CIMAP1D, CIST1, CITED1, CLDN2, CLNK, COL19A1, COMP, CORO6, CPED1, CPHXL2, CRABP2,
CREB3L4, CREG2, CSNK1G1, CSNK1G3, CSTA, CTSO, CTXND2, CXCL1, CYB5D1, CYP2C18, DEGS2, DMRT1, DRC1, DRC10, DRP2, DSTYK, DUOX2, DUSP29, EBI3, EDN1, ENPP6, ESPN, F13B, FAM216B, FAM90A12,
FAM9B, FANCE, FBXO5, FIGN, FLT1, FNDC10, FPR3, FRAT1, FRMD6, FRMPD1, FRS3, FSHR, FSTL5, FZD1, GATA6, GBX1, GJD2, H2AC1, HBZ, HSPA1L, IGSF22, IMPG1, IRF8, JSRP1, KCNK2,
KCTD19, KLHL1, KPNA7, LEPROTL1, LGR6, LILRB3, LIMK2, LMOD2, LOC124900192, LOC124902436, LRCH3, LRPPRC, LRRC25, LY6G6D, LYL1, MARCHF5, MCC, MCF2L2, MDFIC2, MFAP4, MGAT4D, MICAL2, MKX, MMP3, MPP4,
MRPS26, MSX1, MTMR14, MYF5, MYOCOS, NAA11, NANOS2, NFE2, NFKBIE, NIM1K, NLRC3, NLRP10, NOCT, NPIPA3, NPIPA8, NR1H4, NR2E1, NRF1, NUMA1, NUP98, NWD2, NXF2B, OR4D9, OR6B1, OR9Q1,
ORC5, PADI4, PAPOLB, PCDHA1, PCYOX1, PDE4C, PEPD, PGLYRP2, PGPEP1L, PKDREJ, PLEK2, PLXNB2, PNLDC1, PNMA8C, POU2F1, PPP1R3G, PRG4, PRKCZ, PROX2, PROZ, PRRX1, PRSS36, PRSS8, PRTN3, PSMC3,
PTGER1, PTP4A3, PYGB, RAB29, RAG1, RALGAPA2, RBFOX1, RBM5, RBMS2, REELD1, RFESD, RNF222, RNF224, RNF227, RNF39, ROBO4, RPUSD4, RSPH4A, RTL5, RTP4, S100A1, SATB2, SCARB2, SCG2, SCN2A,
SELENOS, SENP5, SERINC4, SH3GL2, SH3RF2, SLC22A13, SLC2A9, SLC35G6, SLC39A12, SLC4A9, SLC66A1, SLC7A9, SLCO1C1, SMIM17, SORBS1, SOX30, SPRING1, SRSF1, ST6GALNAC2, STRA8, STX7, TACSTD2, TAS2R19, TGM6, TLDC2,
TLR2, TMEM61, TMEM86B, TMPRSS11A, TNFRSF13B, TPBGL, TPPP3, TPSD1, TREX2, TRIM26, TRIM7, TRIM71, TRPC1, TRPM8, TSPAN1, TSPAN16, TSPEAR, TTC16, TTC19, TTC28, UNC45B, UNK, VCL, VIT, VSX1,
VXN, WDR64, WFDC6, YES1, YWHAQ, ZBED6, ZC3H11D, ZFP30, ZFYVE19, ZMYND15, ZNF671, ZNF77, ZNF804B, ZNF843, ZNF891
